Gene list: LJP007 HCC515 24H-AZD4547-10
Species: Homo sapiens
Database: Enrichr library LINCS L1000 Chem Pert
Set type: genes differentially expressed after treatment with a drug or compound
Resource: https://clue.io/

Up-regulated or higher (84):
- WDR45 (WD repeat domain 45)
- CYP1B1 (cytochrome P450 family 1 subfamily B member 1)
- PYCR1 (pyrroline-5-carboxylate reductase 1)
- TSC22D3 (TSC22 domain family member 3)
- PTPRG (protein tyrosine phosphatase receptor type G)
- ATM (ATM serine/threonine kinase)
- IDS (iduronate 2-sulfatase)
- MTHFD2 (methylenetetrahydrofolate dehydrogenase (NADP+ dependent) 2, methenyltetrahydrofolate cyclohydrolase)
- SLC7A11 (solute carrier family 7 member 11)
- GPATCH8 (G-patch domain containing 8)
- ARHGEF2 (Rho/Rac guanine nucleotide exchange factor 2)
- RIPOR2 (RHO family interacting cell polarization regulator 2)
- EPRS1 (glutamyl-prolyl-tRNA synthetase 1)
- ASNS (asparagine synthetase (glutamine-hydrolyzing))
- TRD (T cell receptor delta locus)
- ZNF91 (zinc finger protein 91)
- TPP1 (tripeptidyl peptidase 1)
- KLF2 (KLF transcription factor 2)
- VAMP1 (vesicle associated membrane protein 1)
- MOCOS (molybdenum cofactor sulfurase)
- NUPR1 (nuclear protein 1, transcriptional regulator)
- MARCHF6 (membrane associated ring-CH-type finger 6)
- PIP (prolactin induced protein)
- PDGFC (platelet derived growth factor C)
- CST1 (cystatin SN)
- ETV1 (ETS variant transcription factor 1)
- MAP7 (microtubule associated protein 7)
- PCBP2 (poly(rC) binding protein 2)
- ISCU (iron-sulfur cluster assembly enzyme)
- HMGCS1 (3-hydroxy-3-methylglutaryl-CoA synthase 1)
- DUSP6 (dual specificity phosphatase 6)
- WFDC1 (WAP four-disulfide core domain 1)
- NHERF1 (NHERF family PDZ scaffold protein 1)
- SORBS1 (sorbin and SH3 domain containing 1)
- SCNN1A (sodium channel epithelial 1 subunit alpha)
- ABHD4 (abhydrolase domain containing 4, N-acyl phospholipase B)
- CXCL5 (C-X-C motif chemokine ligand 5)
- AKR1C3 (aldo-keto reductase family 1 member C3)
- MFAP5 (microfibril associated protein 5)
- HBB (hemoglobin subunit beta)
- YARS1 (tyrosyl-tRNA synthetase 1)
- PLXNC1 (plexin C1)
- MYH11 (myosin heavy chain 11)
- IKBKE (inhibitor of nuclear factor kappa B kinase subunit epsilon)
- SERINC3 (serine incorporator 3)
- MEIS2 (Meis homeobox 2)
- EGR1 (early growth response 1)
- APOD (apolipoprotein D)
- MSRB2 (methionine sulfoxide reductase B2)
- MYCN (MYCN proto-oncogene, bHLH transcription factor)
- EIF1AY (eukaryotic translation initiation factor 1A Y-linked)
- GUSBP3 (GUSB pseudogene 3)
- SLC35A3 (solute carrier family 35 member A3)
- KYNU (kynureninase)
- HLA-DQA1 (major histocompatibility complex, class II, DQ alpha 1)
- KDM5D (lysine demethylase 5D)
- CREBL2 (cAMP responsive element binding protein like 2)
- S100A14 (S100 calcium binding protein A14)
- CDC42EP3 (CDC42 effector protein 3)
- ALDH3A1 (aldehyde dehydrogenase 3 family member A1)
- HSD17B11 (hydroxysteroid 17-beta dehydrogenase 11)
- CST4 (cystatin S)
- CNN1 (calponin 1)
- DUSP1 (dual specificity phosphatase 1)
- NAP1L1 (nucleosome assembly protein 1 like 1)
- NQO1 (NAD(P)H quinone dehydrogenase 1)
- GREM1 (gremlin 1, DAN family BMP antagonist)
- MLPH (melanophilin)
- SLC2A3 (solute carrier family 2 member 3)
- RGS1 (regulator of G protein signaling 1)
- GALNT7 (polypeptide N-acetylgalactosaminyltransferase 7)
- DNAJC12 (DnaJ heat shock protein family (Hsp40) member C12)
- YWHAE (tyrosine 3-monooxygenase/tryptophan 5-monooxygenase activation protein epsilon)
- SPRY1 (sprouty RTK signaling antagonist 1)
- LAMP2 (lysosome associated membrane protein 2)
- TXNIP (thioredoxin interacting protein)
- AKR1C1 (aldo-keto reductase family 1 member C1)
- SHC1 (SHC adaptor protein 1)
- PHGDH (phosphoglycerate dehydrogenase)
- SQSTM1 (sequestosome 1)
- AKR1C2 (aldo-keto reductase family 1 member C2)
- DHDDS (dehydrodolichyl diphosphate synthase subunit)
- WDTC1 (WD and tetratricopeptide repeats 1)
- RPS4Y1 (ribosomal protein S4 Y-linked 1)

Down-regulated or lower (98):
ALDH1A2 ALOX5 ANP32E ARL4C ASPM ATAD2 BAZ1A BIRC5 BMP2 CCL2 CCNA2 CCNE2 CCNF CDC42 CDC45 CDC6 CDK1 CHI3L1 COCH COL6A1 COL6A2 COL9A3 CXCL14 DONSON DTL
DUSP2 EFEMP1 EZH2 FABP1 FABP5 FEN1 FGFR3 GINS1 GINS2 GTSE1 H2AX HMGB2 HPRT1 HSPA8 HSPD1 IDH2 IGL KIF18B LAPTM4B LMNB1 LYPD1 MAD2L1 MCM3 MCM6 MRPL19
MYBL1 NCAPG NES NFIB NSG1 NUSAP1 PAICS PCLAF PCNA PDLIM1 PKIA PKM PLBD1 PLEKHM1 PLK1 PNP POLE2 PPIC PTGDS RAD51AP1 RCAN1 RFC2 RFC5 RPS6KA1 RRM2
S100A9 SLBP SLC5A3 SLC75A1 SMC1A SMC4 SPARC SRSF6 STMN1 SUV39H1 TACC3 TFRC TMEM176A TMEM45A TOP2A TRIP13 TUBB4B TYMS USP22 XIST YKT6 ZIC1 ZWINT
